Set: CPC006 CL34 6H-nu 1025-10.0
Species: Homo sapiens
Database: Enrichr library LINCS L1000 Chem Pert
Set type: genes differentially expressed after treatment with a drug or compound
Resource: https://clue.io/

Up-regulated or higher (58):
ABCC2 ABHD2 ADAP1 ADCK2 ADGRE5 ALDOA APEH ARHGAP35 ASMT ATP2A3 ATP6V0E1 ATP6V1E1 BBX BHMT BICD1 BMP15 BORA BPIFA1 C1orf56 CARD8 CASKIN2 CD86 CD8A CDH17 CDKN2A
CLEC1B CNOT6 CNPPD1 COIL COX5A COX7A2 COX7B CRHR2 DR1 DVL2 DYRK2 EAF2 EIF4E ENTPD4 GNAI3 GRIA3 HHLA1 HLCS IGFBP2 L1CAM MMP1 PAPPA2 PIP4K2C PLSCR1 RABGAP1
RETREG2 TLR4 TPI1 ZSCAN18 ZSCAN2 ZSCAN5A ZSWIM1 ZWILCH

Down-regulated or lower (85):
ABCB6, ABR, ACAA2, AGL, AGPAT1, ANK2, ANKRD12, APBA1, ARHGEF18, ARID4B, ARMH3, ASB4, ASIC2, ATN1, ATP2A3, BACE2, BHLHE40, BMAL1, BMP7, CASP5, CBX8, CCDC33, CCHCR1, CCL5, CD63,
CDK10, CLCN7, COG7, COPS7B, COPS8, CTAGE1, CTRB2, CXCR4, CYP2R1, DBR1, DCPS, DNAJB12, DNAJC3, DNMT1, DPT, DSG2, DUSP3, DUSP4, EDA2R, EHMT1, FBXW10B, FEZ2, FZR1, GABRR2, GMNN,
GRM2, H2BC8, HMGCR, HNRNPA3, HNRNPH2, ID4, IL17RC, INPP1, IPO9, ITCH, JUN, KHDC4, KIR3DL1, KLF9, KRT5, LMX1B, LSR, MAPKAPK5, METRN, MLEC, MSRA, NOP16, OXA1L, PIGH, PIN1,
PMEPA1, PPP1R14B, PTMA, RAB31, RFPL2, RPL18, SFRP1, SOX11, WASHC4, ZNF586
